# Identifies Androgen Receptor-Regulated Prostate GSE110903 2

Organism: Homo sapiens
Source: Enrichr library RNAseq Automatic GEO Signatures Human
Set type: genes differentially expressed between conditions of a GEO RNA-seq study

Up-regulated or higher (250):
NBPF1, LEF1, RGL3, ASPHD2, SH3PXD2A, SLC37A1, DPY19L1, TBC1D3E, CERK, DDB1, PPP1R1B, HES1, CPLANE1, WNT5A, HYLS1, TP53I3, TSPAN1, GRAMD1B, IGFBP3, MMP7, MINDY4, PCNX1, LMAN1L, P2RX5, HLA-DRA,
B3GNT5, SECISBP2L, NRXN3, ITGB1P1, SRGAP3, TACSTD2, GNAQ, CD44, EDARADD, ALDH7A1, B3GALNT1, SP140L, ZNF615, REXO2, CCNJ, CHST3, NR5A2, SMARCA1, SPRED2, SLC12A2, OAT, NR3C1, NPR3, IKZF2, SPOCK1,
VSTM5, CEACAM20, SLC35A1, FUT3, RAP1GAP, SSTR1, ELOVL2, TMEM45B, RP11-226E21.4, PM20D2, TCEA3, PSMD5, PRSS3, ACP3, EZR, ATXN7L3, PPP1R15A, DUSP5, THUMPD2, CLIP4, KRT80, ANTXR2, TRIB2, THBS1, CRACR2A,
CYP4F8, PARVA, PXMP4, MAST2, SLC6A20, LNX1, C2orf72, PARP6, CREB3L1, DAPK2, TRERF1, USP43, ETV5, MMP10, AGAP1, CEACAM22P, PHETA2, ATP7B, STARD10, LTBP1, GPRC5A, NME4, CYP4F12, PPT1, TRGC2,
SPESP1, SLC44A4, CUX2, RPL7P16, PCGF5, RFTN1, PLEKHF2, PLIN2, TGFA, GPD1L, TFCP2, TTC39A, RANGRF, LUZP1, ETV4, DIS3, GP2, BEND4, RIOX1, RPL17-C18orf32, ZNF703, GRPR, TSPAN3, NIPA1, SLC2A10,
ZNF655, CCDC74B, GREB1, PARD3, SH3GL2, DCAF12L2, PARM1, ATP8A2, OR7E28P, DLX1, TPPP3, PRSS23, CADPS2, CRYM, SNURF, ANXA2, GFUS, TMEM106C, HSD17B12, OSBPL10, SIRPA, AC240274.1, CAMK2D, IL17RE, CERT1,
PLD6, DNAJA4, HUNK, AK5, TBC1D8, DENND2D, UQCC1, UNC13B, NBEA, TSPYL5, CASP10, ZNF180, KCNS3, RASSF6, CDH3, TMC5, ACSS1, DKK1, UNC80, CNN3, FMN1, CNNM1, NOTCH2NLA, SLC35D1, ATRNL1,
PMEPA1, AFTPH, DNAH11, AMACR, ZC3H12C, RNF150, KIF5C, TNIK, FXYD3, SMIM3, PCTP, EHHADH, NEFH, NCOA1, MAP4K3, PEX11A, VPS13B, MAGEC1, SH3YL1, MAP3K9, HS6ST2, TPM1, CDX2, ARAP3, SLC25A43,
SERPINH1, SPTBN1, KLF5, CYP1B1, TMTC1, PKP1, KCNN4, ZFP3, FSTL1, LXN, EPAS1, TFAP2A, LHFPL2, AKAP9, UST, LMO7, LAMB1, CLU, ARHGEF3, S100A14, PLAAT3, PAQR7, CA13, ZNF594, FRMD6,
IFI30, PI4KAP1, MECOM, NLRP1, EDA2R, DNAH8, MAP9, KRT14, SLC36A1, ITPRIPL2, BIRC3, KCNK1, CRYBG1, SLC7A5, ITGA1, KANK1, C9orf152, SYK, MAPK13, HLA-DQB1, SPRY4, TMEM216, MACC1, MATN2, CPAMD8

Down-regulated or lower (249):
ABAT, AC027612.6, ACOT1, ACOT2, ADAMTS1, ADAMTS17, ADGRL1, AL589743.1, ALX4, ANXA6, AOC2, AOC3, APBA2, ARHGAP19, ARHGAP44, ASAP1, ATP10A, ATP11C, BCHE, BEND7, BEX3, BEX4, BIN1, BMX, BTG1,
BTNL9, CABLES2, CADM1, CALD1, CBS, CCDC34, CDCA3, CDIP1, CEL, CENPF, CEP112, CFAP20DC, CFAP70, CHML, CMBL, CNKSR2, COL1A1, COL6A1, COL6A2, CPNE7, CPSF1P1, CRMP1, CTSV, DBN1, DCTN6,
DDX43, DECR1, DEF6, DGKB, DHRS7, DLAT, DLGAP5, DMBX1, DNAJC15, DNASE2B, DPYSL3, DQX1, DSC2, DSEL, DSG2, DUXAP9, ECHDC3, EEF1A2, EFS, EIF4EBP3, EIF5A2, EMC3-AS1, EPHA6, EVC, F8,
FADS2, FAM120C, FAM171A1, FCGBP, FERMT1, FITM2, FOXO1, GAGE1, GAGE12F, GAGE12G, GAGE2E, GNAI1, GNG12, GRK1, HERC2P4, HFE, HMGN2P46, HMGN5, HMMR, HOGA1, HPR, HSD3B7, HSPA12A, HYCC1, IFT122,
IGSF9, IGSF9B, IL6R, IYD, JAKMIP1, KCNAB2, KCNMA1, KCNN2, KCNQ2, KHDC1, KIAA1217, KLHL1, LAD1, LDAH, LDHB, LDHD, LDOC1, LITAF, LRRC20, LRRC37A9P, LRRC58, LRRIQ1, MAGEE1, MAP7D3, MAPRE2,
MARCHF7, MARVELD1, ME1, MEX3B, MGLL, MICU3, MMEL1, MOCS1, MPP2, MPV17L, MSH2, MSN, MTCL2, MTND4P20, MYO6, NAP1L2, NAP1L3, NBEAP1, NDN, NDRG2, NGEF, NKD1, NLGN4Y, NLRP2, NOSTRIN,
NRAS, NUDT16, NUDT16L2P, NUDT19, NUDT7, OGFRL1, OSBPL3, PALLD, PBRM1, PCDHGA8, PER3, PIK3CD, PIK3R4, PKIG, PLA1A, PLCH2, PLEKHB1, PPFIA2, PPP2R2C, PRKACB, PRKCI, PRR11, PTGFR, PTPN14, PTPRE,
PTPRG, PTPRM, PTPRR, QKI, QSER1, RASA3, REEP6, RFLNB, RIMKLB, RNF180, RP11-1081M5.3, RP11-12A20.6, RP11-313J2.1, RP11-32B5.1, RP11-382A20.3, RP11-496H1.1, RP11-566K19.8, RP11-619A10.1, RP11-744K17.8, RP11-810K23.10, RP11-810K23.9, RPL10L, RPL9P8, RUMY4, RUVBL1,
S1PR3, SENP2, SH3KBP1, SIMC1, SLC16A14, SLC2A4, SLC4A3, SLC4A7, SLC66A3, SLC7A8, SMAP1, SMARCAD1, SMIM10L2B, SNN, SORD, SPATA18, STK33, STX2, SYT4, TAGLN2, THNSL2, THRB, TLN2, TMBIM1, TMEM47,
TRIM38, TRPM8, TTC3P1, TTYH2, TUBA4A, UGT2B15, UGT2B17, ULBP2, VASH2, VTA1, VWF, ZBTB20, ZBTB37, ZC4H2, ZFHX4, ZMAT1, ZNF215, ZNF334, ZNF418, ZNF462, ZNF492, ZNF618, ZNF714, ZSCAN18

Study: GSE110903
